# Asciminib_NCI-H661

Organism: Homo sapiens
Source: Harmonizome dataset Tahoe Therapeutics Tahoe 100M Perturbation Atlas
Set type: drug perturbation
Association: gene-drug perturbation associations by differential expression of gene following drug perturbation
Measurement: gene expression by RNA-seq

Asciminib perturbation in NCI-H661 cell line (Tahoe Therapeutics)

Increased expression (100):
DNAJC1, ITGB1, NTM, ADGRV1, PSMA6, CHD1, PTK2, USP53, HSP90AB1, SF3B1, EMP1, LAMC1, TNRC6B, PPP6R3, ZNF292, COL5A2, THBS1, XRCC6, RAD21, RBFOX2, HYCC2, SNAPC1, SRP54, FOXP2, ADAM9,
NSUN6, SNRNP200, KDM3A, WSB1, YES1, SYNCRIP, ACAP2, POLR2A, TJP2, PRAG1, ZNF451, CDC50A, COL3A1, LUC7L2, TP53BP2, SMURF2, SMCHD1, CKAP5, ANLN, CORO1C, NFAT5, RBM39, ACTN4, HMGB2, PICALM,
TPR, BAZ1A, MAP4, SQSTM1, ZNF385D, CCDC102B, OSBPL6, OPHN1, PPP2R5E, RASSF3, MAST2, FUBP1, PPP1R15A, AHCTF1, YWHAZ, SLC5A3, TCP1, ARHGAP5, UBE3C, EZH2, HNRNPR, FGFR1, NDUFV2, RALY, ZNF217,
DEPDC1, NDFIP1, KDM1A, SMG1, PHIP, HSPA8, LCORL, HIPK1, ROBO2, ARRDC3, PRKCI, ENO1, UBE2H, ZEB1, MED13, ASXL1, TBL1XR1, C1orf21, AHNAK, RTN3, THRAP3, SIPA1L3, AMBRA1, YWHAQ, USP7

Decreased expression (100):
- IMMP2L (inner mitochondrial membrane peptidase subunit 2)
- CADM2 (cell adhesion molecule 2)
- CTNNA2 (catenin alpha 2)
- HSP90B1 (heat shock protein 90 beta family member 1)
- CDH6 (cadherin 6)
- ZC3HAV1 (zinc finger CCCH-type containing, antiviral 1)
- COL11A1 (collagen type XI alpha 1 chain)
- TSC22D2 (TSC22 domain family member 2)
- ITGAV (integrin subunit alpha V)
- PCBP2 (poly(rC) binding protein 2)
- RPLP1 (ribosomal protein lateral stalk subunit P1)
- RBMS3 (RNA binding motif single stranded interacting protein 3)
- GPC3 (glypican 3)
- PEG10 (paternally expressed 10)
- HCN1 (hyperpolarization activated cyclic nucleotide gated potassium channel 1)
- RPS6 (ribosomal protein S6)
- ZFAND3 (zinc finger AN1-type containing 3)
- TMSB10 (thymosin beta 10)
- RPS12 (ribosomal protein S12)
- RPS16 (ribosomal protein S16)
- HS3ST5 (heparan sulfate-glucosamine 3-sulfotransferase 5)
- FNDC3A (fibronectin type III domain containing 3A)
- NAMPT (nicotinamide phosphoribosyltransferase)
- ANK2 (ankyrin 2)
- RPL23 (ribosomal protein L23)
- ROBO1 (roundabout guidance receptor 1)
- P4HB (prolyl 4-hydroxylase subunit beta)
- PDE4D (phosphodiesterase 4D)
- MED13L (mediator complex subunit 13L)
- SFRP4 (secreted frizzled related protein 4)
- FNDC3B (fibronectin type III domain containing 3B)
- AKT3 (AKT serine/threonine kinase 3)
- POTEF (POTE ankyrin domain family member F)
- SMYD3 (SET and MYND domain containing 3)
- CDC73 (cell division cycle 73)
- ZC3H12B (zinc finger CCCH-type containing 12B)
- ARID1B (AT-rich interaction domain 1B)
- TOMM20 (translocase of outer mitochondrial membrane 20)
- RPS3 (ribosomal protein S3)
- HSPD1 (heat shock protein family D (Hsp60) member 1)
- RPS2 (ribosomal protein S2)
- RIGI (RNA sensor RIG-I)
- GAPDH (glyceraldehyde-3-phosphate dehydrogenase)
- GNAS (GNAS complex locus)
- PHF3 (PHD finger protein 3)
- EEF2 (eukaryotic translation elongation factor 2)
- VIM (vimentin)
- SCFD1 (sec1 family domain containing 1)
- PDIA3 (protein disulfide isomerase family A member 3)
- PNISR (PNN interacting serine and arginine rich protein)
- LHFPL6 (LHFPL tetraspan subfamily member 6)
- MTF2 (metal response element binding transcription factor 2)
- MARCKS (myristoylated alanine rich protein kinase C substrate)
- OLA1 (Obg like ATPase 1)
- FNBP1L (formin binding protein 1 like)
- EXOC4 (exocyst complex component 4)
- NBEAL1 (neurobeachin like 1)
- RPL12 (ribosomal protein L12)
- RPL31 (ribosomal protein L31)
- ATP5F1B (ATP synthase F1 subunit beta)
- PFN1 (profilin 1)
- GARS1 (glycyl-tRNA synthetase 1)
- PARD3B (par-3 family cell polarity regulator beta)
- PCDH9 (protocadherin 9)
- UBA6 (ubiquitin like modifier activating enzyme 6)
- SOX5 (SRY-box transcription factor 5)
- HNRNPU (heterogeneous nuclear ribonucleoprotein U)
- RPS27 (ribosomal protein S27)
- ADGRL3 (adhesion G protein-coupled receptor L3)
- UPP1 (uridine phosphorylase 1)
- HNRNPD (heterogeneous nuclear ribonucleoprotein D)
- HMGB1 (high mobility group box 1)
- EXT1 (exostosin glycosyltransferase 1)
- YBX1 (Y-box binding protein 1)
- ASH1L (ASH1 like histone lysine methyltransferase)
- QKI (QKI, KH domain containing RNA binding)
- RPL30 (ribosomal protein L30)
- ARHGAP15 (Rho GTPase activating protein 15)
- RPL37 (ribosomal protein L37)
- PDIA6 (protein disulfide isomerase family A member 6)
- NUP58 (nucleoporin 58)
- FTL (ferritin light chain)
- ISG15 (ISG15 ubiquitin like modifier)
- NALF1 (NALCN channel auxiliary factor 1)
- PA2G4 (proliferation-associated 2G4)
- CCN2 (cellular communication network factor 2)
- ATP5F1E (ATP synthase F1 subunit epsilon)
- RPL9 (ribosomal protein L9)
- ALDH1A1 (aldehyde dehydrogenase 1 family member A1)
- RPL35A (ribosomal protein L35a)
- TMEM165 (transmembrane protein 165)
- USP14 (ubiquitin specific peptidase 14)
- ATP1B3 (ATPase Na+/K+ transporting subunit beta 3)
- DLG1 (discs large MAGUK scaffold protein 1)
- KCNQ5 (potassium voltage-gated channel subfamily Q member 5)
- BMPR2 (bone morphogenetic protein receptor type 2)
- ANKIB1 (ankyrin repeat and IBR domain containing 1)
- METAP2 (methionyl aminopeptidase 2)
- DENND1A (DENN domain containing 1A)
- NAA15 (N-alpha-acetyltransferase 15, NatA auxiliary subunit)
